BA-87-NF64_10uM
Homo sapiens, Harmonizome dataset NIBR DRUG-seq U2OS MoA Box Gene Expression Profiles

Dose=10uM, Naftopidil, alpha1D-Adrenoceptor Antagonists targeting ADRA1D (Novartis, 4418)

Link: https://pubchem.ncbi.nlm.nih.gov/compound/4418
Set type: drug perturbation
Association: gene-drug perturbation associations by differential expression of gene following drug perturbation
Measurement: gene expression by RNA-seq

Increased expression (1):
- RPL32 (ribosomal protein L32)
